Organism: Homo sapiens
Source: Harmonizome dataset LINCS L1000 CMAP CRISPR Knockout Consensus Signatures
Set type: gene perturbation
Association: gene-gene associations by differential expression of gene A following perturbation of gene B
Measurement: gene expression by L1000 assay

Increased expression (249):
MAP7, PROM1, NNMT, PEG10, ARHGAP29, NPEPL1, PTK2B, PLK2, S100A8, SLC38A1, CD9, FN1, TFPI2, TPPP3, HTRA1, CCNA2, IPO13, SMC1A, FST, PERP, PLAAT3, INHBA, LCN2, TOB1, CLDN3,
KRT7, GADD45A, AMIGO2, GUCY1A1, PLEKHM1, RGS4, PPP1R3C, DYNLL1, COMP, HS2ST1, TUBA1A, SC5D, BASP1, PCP4, KRT19, SMURF2, SQLE, SYNE1, TM4SF1, DUSP1, DEGS1, NOTCH1, HSPA1A, RRAGD, CTSD,
DDAH1, CD52, DPYSL2, THBS1, POLR2D, QPCT, NOTCH2NLA, ECM1, GNG11, WSB1, KAZN, MMP1, KRT23, JAG1, LDOC1, COBLL1, CAMP, FARP1, GUSBP3, NPY, BGN, WASF1, SPOCK1, AHR, LXN,
DNMT3A, PXDC1, ATP8B1, AK1, EXPH5, GPNMB, SGCE, NUAK1, HOXC6, MAPK8IP3, XIC, HMGN3, SWAP70, PRUNE2, SHB, SLC35D1, FXYD2, ZDHHC11, CITED2, PAN2, H2BC5, DPP4, TPSAB1, MN1, ENC1,
FOXJ1, KLHL24, SGK1, LYN, SMAD7, MAPKBP1, ELN, SLC2A6, DHCR24, SKIC2, S100A9, SLC39A8, HMOX1, HES1, CTNND1, NEAT1, DDX3X, LGR4, CPB1, TSPYL5, PHACTR2, EIF1AX, FADS1, ANGPT1, RIN2,
CRISP3, TUFT1, CHI3L1, AEBP1, APOD, H1-2, PDGFRA, NVL, DNALI1, HOXC10, PSD3, PCDH9, SPATA20, TIMM22, LAMA5, SIM2, ALDH3A2, THBS2, VAMP8, NUPR1, CD79B, OAT, MICAL2, PPFIBP1, MID1,
CTBP2, ICAM2, SLC31A2, SLCO4A1, RND3, IER5, PAX5, NXN, CDR2L, KIF1A, LAMB1, HMGCS1, SIK1, RRAGC, EFHD1, TXLNA, FBXW12, KCNS3, BTF3P11, GGTLC1, DNAJC12, AGAP1, MTRR, PUDP, ZNF331,
SCGB2A1, MYLIP, ICA1, ABHD2, PTPN13, ATP1B1, CACNA1A, MX1, IRF7, RPRD2, PTMS, VTCN1, ZNF160, CBFA2T3, TAGLN, DIPK1A, P3H2, SOCS2, ENPP1, REXO2, RHOBTB3, BCL7A, SLC1A1, PELI1, GAS1,
TES, GREM1, RNASE1, NID2, LYL1, ARMCX1, MYC, BTG1, LOC283683, S100A11, SLCO3A1, COCH, TCL1A, GPER1, ADGRG6, CERT1, PECR, AMOTL2, CDH11, CDC42EP3, PLXNB2, SMS, NCF1C, GOLGA8A, ADCY9,
ADAMTS1, SLC25A14, GGT1, RGS16, NUP210, AKAP9, RAPGEF5, VPS13C, CD37, KRT14, BICC1, MMP7, STS, ADRA2C, PTP4A1, CST1, MBL2, STK38, COL4A3, ACSL1, POSTN, CLCN7, CST6, TSPAN4

Decreased expression (249):
SPRED2, AKR1B10, WDR7, PAK1, EIF1AY, NRN1, RPS4Y1, MSX1, XPO7, PRMT1, CASP10, NELL2, SORD, CA2, GPR171, FABP7, GAPDH, GIMAP4, PEA15, KDM5D, GRIA2, ERAP2, SELENOP, ENO2, NES,
PSAT1, IMPDH2, DIRAS3, KIFAP3, P2RY14, SLC26A3, TFF3, ENPP2, PRF1, TFF1, CST3, ABCG2, C1S, VWF, PUF60, FBL, ENTPD1, PRDX2, ALDH1A2, LAPTM4B, RPS5, OLFM1, PBX1, PDE4B, LASP1,
PTCH1, GYPC, AK4, SRC, CAV2, HBB, MMP12, RHOA, IGF1, SI, CD93, CAPNS1, PTPRZ1, COL15A1, ARHGEF6, C1R, CCL5, OGN, SPARCL1, MTMR11, GIMAP5, PLP1, AKR1C3, DHRS11, ITGA6,
ASF1B, NID1, GALNT12, CD99, TMEM100, STOM, CX3CL1, CHEK2, ACTB, ITK, XK, CFH, SUB1, CSRP3, SELE, GPR65, GANAB, TRAF1, SERPINB9, GPM6B, SPARC, TSPAN7, AMPH, NLGN4X, ADAMTS5,
EIF3K, MEP1A, HOXB7, RPL29, SLC16A1, GZMA, COG5, LINC00623, PSAP, KLRB1, NUDT21, CCT4, IL32, SIAH2, NDN, EDN3, SLC39A6, A2M, ATG5, CD2, PIP4K2B, HSPD1, CCL20, ADPRM, NQO2,
S100B, DIO2, DHRS3, FECH, CX3CR1, IL15, KRT20, CYRIA, PHF11, C7, LIG1, TSPAN8, SELENOW, TUBB2A, SRI, TAL1, RNF14, APOL2, TANK, FGFR3, FCGBP, CD96, SLAMF7, GBP2, ELAVL1,
SLC39A14, CAMK2N1, PMP2, ERGIC3, CLNS1A, PHB2, GRAMD2B, USP7, CASP1, ARL14, DMD, IL15RA, VWA8, TFDP1, TFPI, SKA1, TNFSF10, PSMC3, NXT2, CNOT8, GDI2, GMDS, TARBP1, ASAP1, TGFBR2,
WNT5A, UBE2S, BEX3, FABP1, MATN2, TCTN3, TPX2, CLCA1, CDH3, INPP4A, CCR7, DCTN4, UBE2E3, EXTL2, COPA, ASH2L, CHMP2B, COPS7A, STAT3, MYBL2, HLA-B, ME2, NMT2, GZMB, PDAP1,
CCDC22, PTH2R, HSP90AB1, PCGF2, ACP6, SLC6A8, CXCL5, MCL1, TXNL1, HDAC3, LGALS4, SNRPB, IMPA2, STAG1, TAF9B, IL2RA, GPC3, SLC17A6, COX15, CRYBG1, NQO1, CASP8, PGAM1, ATP1A1, PRKAG1,
TGFBR3, TPM2, GPA33, NR5A2, PIK3CG, C8orf33, BATF3, NT5DC2, PLIN3, SFRP1, ATP10B, NKG7, MPPED2, INTS9, LGALS3BP, IER2, WDR1, GZMK, TXK, POLA1, USP9Y, TAGLN2, SET, PSMB4

Set: PRSS36
serine protease 36 (NCBI Entrez Gene Database, 146547)
Link: https://ncbi.nlm.nih.gov/gene/146547
